Gpr120-Dependent Brown Fat Fgf21 GSE77534 1
Mus musculus, Enrichr library RNAseq Automatic GEO Signatures Mouse

Study: GSE77534
Set type: genes differentially expressed between conditions of a GEO RNA-seq study

Up-regulated or higher (250):
2610005L07Rik, Abca2, Abca8a, Acaa1a, Acad10, Acad12, Acsm3, Adh1, Adipoq, Afdn, Agmo, Ahcyl2, Ahnak, Aldh6a1, Amer1, Amotl1, Ampd2, Amy1, Angpt1, Angptl4, Ankef1, Ankrd50, Anks1, Ano1, Aoc3,
Aox1, Aplp2, Apol6, Aqp1, Arhgef40, Art3, Atxn2l, Auh, Bcl6b, Bcl7a, Bicd2, Bnip3, Btc, Btg1, C1s1, Ca3, Calcoco1, Carf, Cbx3, Cbx7, Cc2d2a, Ccdc3, Ccdc88c, Ccni, Cd200,
Cd302, Cdh23, Cdkn1b, Cecr2, Cldn5, Clmn, Clpb, Coq8a, Cpq, Crebrf, Crtap, Ctdsp2, Ctso, Cyp27a1, Cyp4v3, D2hgdh, Ddhd1, Dennd11, Dgkd, Dnajb2, Dock7, Dock9, Dpyd, Dram1, Echdc3,
Ecm2, Eif4ebp1, Elk4, Enpp2, Enpp5, Erap1, Esr1, Esyt1, Ets2, Fahd2a, Fam13a, Fam193b, Fcho2, Fdft1, Fgfrl1, Fggy, Fkbp9, Foxo4, Garre1, Gcsh, Gfod1, Ghr, Glb1l2, Gm13340, Gm29216,
Gng7, Gprc5c, Gpx3, Gstm1, Gstm2, Gstm5, Gstt1, Hcar1, Hdac5, Hipk3, Hmgb1, Hmgn1, Hnmt, Hsd17b10, Hspa12a, Idh2, Immp2l, Impdh1, Inpp5k, Iqce, Irs3, Isoc1, Itih5, Ivns1abp, Jcad,
Kansl1l, Khnyn, Kifap3, Klf2, Klhdc7a, Klhl17, Ktn1, Lama4, Ldaf1, Lgals1, Lgals12, Limch1, Lrch3, Lrp1, Lrrc15, Macrod1, Maob, Mapk1ip1, Mapt, Mcam, Med12l, Mgst3, mt-Co1, Mtcl2, Mtmr14,
Mtr, Mturn, Mxi1, Mycbp2, Nap1l1, Nit2, Nop10, Npc2, Nr1d2, Nr3c2, Nrbp2, Ntrk3, Nudt4, Nudt8, Ogt, Id3, Osbpl5, Oxld1, Pabpc1, Pced1a, Pdcd4, Pdgfd, Pdk1, Pdzd2, Per3,
Phf1, Phldb1, Pid1, Pink1, Plaat3, Pnkd, Polr3gl, Ptpn14, Ptprg, Pxdn, Pygb, Rad9b, Rasl12, Rassf6, Rbbp9, Rdm1, Rgs5, Rnf144b, Rnpc3, Rorc, Rprd2, Scarb1, Selenbp1, Slc16a7, Slc25a23,
Slc26a2, Slc28a2, Slc44a3, Slc48a1, Smarcc2, Smoc2, Smo, Snhg11, Sorcs2, Sparcl1, Spata6l, Sqor, Srsf5, Ssh2, Sspn, St3gal6, Steap4, Stom, Strip2, Sumo2, Svep1, Syne3, Tcta, Tdrd7, Tmem106c,
Tmem123, Tmem131l, Tmem134, Tmem43, Tmem45b, Tmsb4x, Tmt1a, Trarg1, Trp53i11, Tspan4, Ttc3, Ube2h, Vat1l, Vmac, Vsir, Vwa5a, Wdr13, Ybx1, Ybx2, Ypel3, Zfp36l1, Zfp395, Zfp512b, Zmym3, Zrsr2-ps1

Down-regulated or lower (250):
Gars1, Atp1b1, Atp2a2, Dnajc11, Acsl5, Fastk, Lgr6, Prdx6, Tmx4, Rom1, Psma6, Fbxl6, Ppp5c, Fuom, Mlycd, Acot1, Lrp10, Mmgt1, Calr, Ppil1, Mavs, Ppp4r1, Pdss1, Cox10, Rmdn3,
Ckb, Phb1, Tstd3, Myo1c, Gm10053, Cycs, Pex19, BC031181, Adcy3, Slc7a6, Lman2, Ptdss2, Mrpl20, Slc25a22, Fam162a, Clstn3, E2f2, Sgk2, 2010003K11Rik, Nnmt, Npr3, Megf9, Agpat1, Cmbl, Ucp3, Snrk,
Adam12, Szrd1, Atp6v1e1, Agpat2, Trak1, Klhdc10, Pkm, Hsd17b12, Gfm1, Acot11, Ehbp1l1, Ddt, Cad, Gde1, Fabp3, Pex16, Ttc39b, Atp6v1a, Shtn1, Ap1b1, Cars2, Tuba8, H13, Dnaja3, Tgoln1,
Bpnt1, Pex14, Shb, Grpel1, Pfkl, Manf, Ptger1, Agpat3, Ilrun, Cpn2, Cox11, Lpgat1, Slc41a2, Uck2, Fez2, Rsad1, Tmed5, Apmap, Thoc6, Abcd3, Ucp1, Slc25a39, Loxl1, Mpc2, Slc31a1,
Gapdh, Lpl, Exoc3, Otop1, Pcyt2, Gm15280, Nudt19, Atp6v0a2, Slc12a2, Tatdn2, Acot8, Esrra, Pfkp, Pgk1, Aspg, Pdpk1, Cyp4b1, Lclat1, Eno1, Adtrp, Got1, D5Ertd579e, Pacsin2, Cpt1a, Dhrs9,
Gmpr, Frrs1, Hccs, Dio2, Mtor, Psmc4, Tmem120a, S1pr5, Slc25a33, Bscl2, Dpy19l1, Ubiad1, Stard5, Otud6b, Igfbp3, Bltp3b, Aig1, Dock8, Ldah, Prkaa2, Sav1, Ffar4, Flad1, Zfp106, Sbk1,
Armc1, Traf4, Letmd1, Marchf5, Idh3a, Nptn, Pla2g12a, Dynll2, Mapre3, Gnptg, Gale, Bkgd, Slc25a34, Gpam, Slc4a4, Pgd, Usp33, Pnpla8, Scarb2, Mrs2, Sod3, Rhot2, Sdc4, Snx10, Mdh1,
Slc25a20, Dnajc25, Gys2, Rexo2, Gm10359, Timm22, Plin2, Ehhadh, Ginm1, Slc25a46, Ankrd40, Ldha, Slc25a17, Nudt7, Slc6a6, Fhl1, Elovl6, Tbc1d20, Aspa, Hif1a, Pgam1, Phospho1, Ndufa11, Aldoa, Trp53inp2,
St3gal5, Gpd1, RP24-560O24.2, Sacm1l, Mrpl37, Magt1, 5031439G07Rik, Dgat1, Mlx, Ppif, Hspb8, Ndufaf4, Ctsz, Fbp2, Arfgef2, Washc5, Tmem37, Lamp1, Slc29a1, Alpl, Pigq, Clptm1, Gmps, Gk, Chchd2,
Nsun3, Mpv17l2, Oplah, Cux1, Gpi1, Cluh, Gm12671, Poln, Pde7b, Slc25a51, Rragc, St7l, Kif3b, Letm1, Timm17a, Hacd2, Ankrd9, Ubqln1, Alkbh3, Ephx2, Prelid3b, Naa30, Pafah2, Elovl3
